Organism: Homo sapiens
Source: Enrichr library Proteomics Drug Atlas 2023
Set type: proteins whose abundance changes after treatment with a compound
Resource: https://www.nature.com/articles/s41587-022-01539-0

Up-regulated or higher (146):
- SP100 (SP100 nuclear body protein)
- COPZ1 (coat protein complex I subunit zeta 1)
- KMT2B (lysine methyltransferase 2B)
- FAM171A2 (family with sequence similarity 171 member A2)
- UBE2W (ubiquitin conjugating enzyme E2 W)
- ALKBH7 (alkB homolog 7, RNA demethylase)
- UBE2L6 (ubiquitin conjugating enzyme E2 L6)
- CIAO2B (cytosolic iron-sulfur assembly component 2B)
- COMMD9 (COMM domain containing 9)
- GRID1 (glutamate ionotropic receptor delta type subunit 1)
- PDAP1 (PDGFA associated protein 1)
- PMS1 (PMS1 homolog 1, mismatch repair system component)
- DIXDC1 (DIX domain containing 1)
- LGALSL (galectin like)
- ARHGAP44 (Rho GTPase activating protein 44)
- ZNF552 (zinc finger protein 552)
- PRKX (protein kinase cAMP-dependent X-linked catalytic subunit)
- GINS4 (GINS complex subunit 4)
- UCHL5 (ubiquitin C-terminal hydrolase L5)
- BRK1 (BRICK1 subunit of SCAR/WAVE actin nucleating complex)
- MIEN1 (migration and invasion enhancer 1)
- TNFRSF1A (TNF receptor superfamily member 1A)
- NUP62 (nucleoporin 62)
- RPLP1 (ribosomal protein lateral stalk subunit P1)
- TIGD5 (tigger transposable element derived 5)
- METTL26 (methyltransferase like 26)
- LSM3 (LSM3 homolog, U6 small nuclear RNA and mRNA degradation associated)
- DCTPP1 (dCTP pyrophosphatase 1)
- NUTF2 (nuclear transport factor 2)
- NAXE (NAD(P)HX epimerase)
- CLTA (clathrin light chain A)
- NRIP1 (nuclear receptor interacting protein 1)
- ELOB (elongin B)
- PREX1 (phosphatidylinositol-3,4,5-trisphosphate dependent Rac exchange factor 1)
- RAD23A (RAD23 nucleotide excision repair protein A)
- ARID5B (AT-rich interaction domain 5B)
- MYLK (myosin light chain kinase)
- IFT22 (intraflagellar transport 22)
- CCNQ (cyclin Q)
- HEMK2 (HemK methyltransferase 2, ETF1 glutamine and histone H4 lysine)
- PDE4DIP (phosphodiesterase 4D interacting protein)
- TRMT112 (tRNA methyltransferase activator subunit 11-2)
- KDM4D (lysine demethylase 4D)
- CENPI (centromere protein I)
- AKNA (AT-hook transcription factor)
- UBE2H (ubiquitin conjugating enzyme E2 H)
- FAM193A (family with sequence similarity 193 member A)
- ZC3H14 (zinc finger CCCH-type containing 14)
- NDUFB11 (NADH:ubiquinone oxidoreductase subunit B11)
- HYPK (huntingtin interacting protein K)
- CCND3 (cyclin D3)
- UQCRH (ubiquinol-cytochrome c reductase hinge protein)
- KCTD6 (potassium channel tetramerization domain containing 6)
- PFDN5 (prefoldin subunit 5)
- UBQLN1 (ubiquilin 1)
- ZWINT (ZW10 interacting kinetochore protein)
- ZNF76 (zinc finger protein 76)
- FGFR1 (fibroblast growth factor receptor 1)
- S100A2 (S100 calcium binding protein A2)
- CLCN2 (chloride voltage-gated channel 2)
- DOHH (deoxyhypusine hydroxylase)
- DDX4 (DEAD-box helicase 4)
- TPST2 (tyrosylprotein sulfotransferase 2)
- COPE (coat protein complex I subunit epsilon)
- TPM2 (tropomyosin 2)
- GINS2 (GINS complex subunit 2)
- RPS15 (ribosomal protein S15)
- CSTF2 (cleavage stimulation factor subunit 2)
- NFU1 (NFU1 iron-sulfur cluster scaffold)
- ST6GALNAC4 (ST6 N-acetylgalactosaminide alpha-2,6-sialyltransferase 4)
- PIP5K1A (phosphatidylinositol-4-phosphate 5-kinase type 1 alpha)
- LSM1 (LSM1 homolog, mRNA degradation associated)
- CCSER2 (coiled-coil serine rich protein 2)
- FBXO44 (F-box protein 44)
- HNRNPU (heterogeneous nuclear ribonucleoprotein U)
- MARK2 (microtubule affinity regulating kinase 2)
- CHCHD4 (coiled-coil-helix-coiled-coil-helix domain containing 4)
- F13A1 (coagulation factor XIII A chain)
- AAGAB (alpha and gamma adaptin binding protein)
- RPL26 (ribosomal protein L26)
- COMMD3 (COMM domain containing 3)
- RARG (retinoic acid receptor gamma)
- DST (dystonin)
- RABEP2 (rabaptin, RAB GTPase binding effector protein 2)
- PTMA (prothymosin alpha)
- SERF2 (small EDRK-rich factor 2)
- FAM177A1 (family with sequence similarity 177 member A1)
- SGTA (small glutamine rich tetratricopeptide repeat co-chaperone alpha)
- TRAPPC3 (trafficking protein particle complex subunit 3)
- PRR3 (proline rich 3)
- CMTM4 (CKLF like MARVEL transmembrane domain containing 4)
- CALM2 (calmodulin 2)
- CCDC170 (coiled-coil domain containing 170)
- ZNF200 (zinc finger protein 200)
- MYL6 (myosin light chain 6)
- SPC24 (SPC24 component of NDC80 kinetochore complex)
- PIH1D1 (PIH1 domain containing 1)
- UBE2E2 (ubiquitin conjugating enzyme E2 E2)
- ZBTB14 (zinc finger and BTB domain containing 14)
- MARK4 (microtubule affinity regulating kinase 4)
- CTNND2 (catenin delta 2)
- GPRC5B (G protein-coupled receptor class C group 5 member B)
- LEPROTL1 (leptin receptor overlapping transcript like 1)
- CDC7 (cell division cycle 7)
- HGH1 (HGH1 cochaperone)
- EID2 (EP300 interacting inhibitor of differentiation 2)
- ZNF799 (zinc finger protein 799)
- RCAN3 (regulator of calcineurin 3)
- ZBTB49 (zinc finger and BTB domain containing 49)
- SLC10A4 (solute carrier family 10 member 4)
- PYGM (glycogen phosphorylase, muscle associated)
- GNG5 (G protein subunit gamma 5)
- RNF185 (ring finger protein 185)
- ZNF865 (zinc finger protein 865)
- RILPL2 (Rab interacting lysosomal protein like 2)
- SYAP1 (synapse associated protein 1)
- FN1 (fibronectin 1)
- PAFAH1B2 (platelet activating factor acetylhydrolase 1b catalytic subunit 2)
- SKP1 (S-phase kinase associated protein 1)
- TTN (titin)
- EIF3K (eukaryotic translation initiation factor 3 subunit K)
- COMMD8 (COMM domain containing 8)
- RNF2 (ring finger protein 2)
- MYH2 (myosin heavy chain 2)
- SLC26A2 (solute carrier family 26 member 2)
- UBE2A (ubiquitin conjugating enzyme E2 A)
- COPS4 (COP9 signalosome subunit 4)
- FDX1 (ferredoxin 1)
- MLLT3 (MLLT3 super elongation complex subunit)
- ECHDC3 (enoyl-CoA hydratase domain containing 3)
- GGACT (gamma-glutamylamine cyclotransferase)
- RCBTB1 (RCC1 and BTB domain containing protein 1)
- STARD4 (StAR related lipid transfer domain containing 4)
- COX18 (cytochrome c oxidase assembly factor COX18)
- TNFAIP1 (TNF alpha induced protein 1)
- DNAH9 (dynein axonemal heavy chain 9)
- ENC1 (ectodermal-neural cortex 1)
- ZNF721 (zinc finger protein 721)
- METTL22 (methyltransferase 22, Kin17 lysine)
- MRFAP1 (Morf4 family associated protein 1)
- FBXL3 (F-box and leucine rich repeat protein 3)
- PGRMC1 (progesterone receptor membrane component 1)
- PARP3 (poly(ADP-ribose) polymerase family member 3)
- PSRC1 (proline and serine rich coiled-coil 1)
- USPL1 (ubiquitin specific peptidase like 1)
- ISCA2 (iron-sulfur cluster assembly 2)

Down-regulated or lower (142):
ABCC10, ACE, ACTN4, ACVR2A, ADCY10, ADIRF, APOE, ARG2, ARHGEF35, ATG2A, ATP5PF, BLOC1S4, BRWD3, C4BPA, CCDC158, CD55, CD58, CDC26, CELSR2, CEP104, CHRD, CKS2, COL14A1, COX11, CPA4,
DAP, DCLRE1B, DDN, DHRSX, DNAJC30, DYNLT3, ELOVL6, EML3, ENO1, ENPP1, ENPP5, EPHA5, EVA1C, FAM171B, FAM8A1, FBXO41, FGFBP1, GID8, GLT8D2, GMEB2, HGFAC, HIPK1, HOXB9, HRH1, HSBP1,
IFFO1, IGFBP5, ITGAM, ITGB1, ITM2C, JUN, KIAA0825, KIAA1210, KLF4, KLHDC8B, KLHL25, KLHL29, LAMC2, LMOD1, LPIN1, LRP5, LTN1, LTO1, MAX, MCTP2, MEGF8, MOB2, MRC2, MT1X, NCKAP5L,
NDRG1, NEMP1, NIPSNAP3A, NPHP1, NRBF2, NRBP2, NRP1, OASL, ONECUT3, OSBPL7, PAH, PCBD1, PCGF3, PDE2A, PIP, PLAUR, PLEK, PLEKHM1, PLPP3, PPIE, PPP1R11, PPP1R15A, PRG4, PRR5, PRRG1,
PSME1, RBKS, REV3L, RIOX1, RNF111, S100A14, SDR16C5, SEMA3C, SERINC5, SERPINE1, SGSH, SHFL, SLC25A38, SLC25A44, SLC67A1, SNRPC, SS18L1, TACSTD2, TBC1D22B, TCEA2, TFDP2, TIMM22, TLE1, TM7SF3, TMEM59,
TMOD1, TOR2A, TPM1, TSSC4, TTLL4, WWC2, WWOX, ZDHHC12, ZDHHC18, ZFP36, ZG16B, ZNF12, ZNF189, ZNF503, ZNF740, ZNF761, ZXDB

Set: L-Mimosine
